Nimesulide-162 mg/kg in Corn Oil-Rat-Liver-5d
Rattus norvegicus, Enrichr library DrugMatrix

Set type: genes differentially expressed in rat or human cells and tissues after a compound
Resource: https://ntp.niehs.nih.gov/drugmatrix/

Up-regulated or higher (290):
Katnbl1, Olr1, Rps7-ps20, Bola1, Pkd2, Adra1b, Mrpl17, Capn15, Slc7a12, Rpl10a, Cavin3, S100b, P2rx2, Rpl6, Retreg1, Tmem176a, Hprt1, Ube2g2, Tmem14c, Enpp2, Ddx24, Serping1, Eif2s1, Herpud1, Tmem126a,
Cox7a2l, Pgap6, Prpsap2, Vdac3, Mgat3, Rrp7a, Cyp2e1, Sult1e1, Asgr2, Pabir1, Ak3, Rai14, Fetub, Odc1, Nme2, Grpel1, Tomm20, Dusp11, Cyb5a, Nsa2, Tmt1a, Sec11c, Sdc2, Mfsd2a, Mcrip2,
B3gnt7, Erlin1, Gatad2b, Slk, Nrbp2, Apoa2, Kcna2, Anapc2, Dusp2, Lamtor2, Rps19, Ndufb5, Banf1, Ndufa5, Tnf, C8b, Hdip1, Sar1b, Gnpnat1, Atp5mf, Rps15, Rps3a, Alas1, Acad8, Vps29,
Slc25a33, Myd88, Ceacam9, Pgrmc1, Usp2, Cyp2c6, C4bpb, Cpb2, Hmox1, Rps10, Washc3, Rbbp7, Atp5f1c, Cyp1a1, Klkb1, Sod2, Xirp1, Akap4, Cpt1a, Ugp2, Lage3, Bkgd, Nipsnap1, Hspe1, Sult1a1,
Rpl35a, Cox7b, Ptpn7, Mif, Ppcs, Foxa3, Il1rap, Ndufv2, Tnfrsf11b, Creg1, Zranb3, Rbm8a, Rpsa, Rps6, Decr1, Pold4, Cdc45, Akr7a3, Rpl39, Ephx1, Ghdc, Ltap1, Slc7a7, Sds, Psmb3,
Hsd17b2, Cfi, Rpl23, Smad5, Itih4, Pld2, Gadd45a, Zeb1, Asic3, Sdf4, Acbd6, Ces1c, Spon2, Gsta2, Dnajc3, Rpl29, Ppm1f, Kti12, Nfatc4, Cstb, Wdr12, Cd302, Timm10, Npm1, Ndufb7,
Prkd3, Serpina3n, Trnt1, Vamp4, Serpina10, Gdf15, Myo9a, Ibsp, Marchf9, As3mt, Fgb, Ccr5, C1qbp, Fmo5, Ap2m1, Selenbp1, Churc1, Serpina7, Cdv3l1, Cmc1, Rps17, Stbd1, Mrps5, Uox, F5,
LOC679725, Tln2, A2m, Psma4, Mat1a, Gstt3, Pxmp2, Itih3, Shmt2, Rps11, Rbis, Serpini2, Smim26, Icam1, F10, Fam162a, Selenoh, Vtn, Sec11a, Tpsb2, Hspb3, CES5, Ppp4r3a, Smpdl3a, Pgcka1,
RGD1561181, Rab5if, Vps33b, Fh, Uqcrh, Slc40a1, Smim14, Rps5, Cyp3a18, Chpt1, Lcn2, Slc3a2, Sars1, Gda, Mrnip, C3, Ugt2b15, Gpha2, Mbl1, Fbxw5, Cyp3a23-3a1, Mtss1, Fkbp11, Ctsl, Perp,
Adam10, Reep6, Eif3h, Slc22a1, Nptxr, Pcolce, C4bpa, Hsd17b10, Tfrc, Pla1a, Creb1, Gch1, Psma6, Gclc, Tmem205, Leng9, Adra2b, Ran, Grm7, UGT1A6, Rps20, Mrpl43, Ccng1, Tarbp2, Manf,
Faap24, Eif2s2, Fth1, Tmem150a, Rnf139, Vps51, Pbld1, Pip5k1c, Col18a1, Lrpprc, Kmt2b, Capn9, Orm1, Psmb4, Dapk1, Apoc1, Gstm1, Gsta3, Rpl32, Tgoln2, Bsg, Ndufs2, Cmbl, Ube2b, C9h2orf69, Nradd,
RGD1564906, Rps8, Eef1b2, Nqo1, Vrk3, Naxe, Glyatl2, Rnaset2, Trappc6a, Rbm25l1, Apoa1, Abcc3, Nupr1, Emc3

Down-regulated or lower (310):
Cpq, Sod1, Pgk1, Mpnd, Nsdhl, Cdip1, Gc, Cyp1a2, Rpl10, Acaa2, Sc5d, Acsl1, Atp1b1, Nr1h3, Gk, Mgat4b, Ehhadh, Serp1, Oaf, Tmub1, Hp, Atp5f1a, Atp5po, Crem, Dync1i2,
Rcbtb2, Snx3, Dhtkd1, Acss2, LOC100125365, Tcp1, Arap1, C9, Gjb1, Mpst, Sert1, Sypl1, Helz2, Dab2ip, HSD3B, Kank1, Cdc50a, S100a9, Ndufb10, Rbp1, Slc19a2, Cox5a, Cdh1, Slc39a8, G0s2,
Nr1h4, Atp5mc2, Ccdc47, Rarres2, Cyp2f4, Rida, Cope, Cxcl12, Znrf1, Abhd2, Dmgdh, RT1-Da, Aldh3a2, Macrod1, Pon1, Nlgn2, Popdc2, Aadac, Tubb4b, Adss2, Kynu, Tacr1, Cbs, H1f0, Tagln2,
Tubb5, Baat, Ca3, Acly, Pon2, Srd5a1, Hsd17b6, Dnase1l3, Bckdhb, Pck1, Secisbp2l, Ppdpf, Dio1, Prph, Serpind1, Psmg1, Phb2, Slc66a2, Msmo1, Pts, Anpep, Csrp1, Samm50, Wbp1l, Sumo3,
Ctsc, Acox1, Stac3, Tat, Pnrc1, Tgm2, Pigr, Htra1, Adi1, Akr1d1, Adtrp, Fads2, Ppa1, Comt, Carhsp1, Pkdcc, Glul, Slc6a13, Cth, Pex5, LOC302085, Id2, Gckr, Slc16a1, Pemt,
Gck, Urah, Sccpdh, Ankrd13c, Tmed7, Txn1, Cycs, RGD1565157, Eif5, Chka, Lypla1, Papss2, Gbe1, Sult2a1, Plbd2, Alcam, Dpys, Hal, Retsat, Mvd, Cyp2c11, Dcxr, Slc25a20, Acadvl, Ltbp4,
Dgat2, Bmal1, Cd74, Alb, Apoe, Slc38a3, Lipc, Xpo7, Acadm, Pmvk, Insig2, Alad, Pccb, Myh9, Cyp2c22, Prodh2, Adora3, Arhgef19, Prlr, Avpr1a, Dynlt3, Pdia3, Csad, Mrfap1, Litaf,
Upb1, Psmb7, Nfe2l2, Chkb, Slc34a2, Hspa5, Map2k5, Maob, Gusb, Puf60, Tmcc2, Tsc22d1, Apoa5, Atp5mc3, Cideb, Dnpep, Lcat, Lrp1, Hacl1, Slc25a25, Tent2, Nrep, Kdelr1, Ier2, Fcna,
Nt5e, Prg2, Calm2, Diaph1, Napa, Acsl3, G6pc1, Acp2, Azgp1, Stmp1, Sigmar1, Mlycd, Ndufs7, Adh1c, Pyroxd2, Hadh, C5l1, Ldhal1, Scp2, Lhpp, Hrg, Swi5, Plk2, Cdc42, Eef2,
Tars1, Fads1, Slco1a1, Ang, Alas2, Akr1c14, Mal2, Gamt, Cxxc5, Crot, Plpp3, Serpina3c, Serpina3m, Pecr, Rnase4, Cisd1, Cops9, Ldha, Hnrnpm, Pttg1ip, Tm4sf4, Ctdsp1, Enpp1, Mpc1, Igfbp3,
Osgin1, LOC685548, Ctsf, Mtarc1, Cmpk1, Ei24, Zfp36l1, Fabp1, Cdo1, Pnp, Sdhb, Plg, Slco2b1, Pah, Tyrobp, Tmpo, Vkorc1, Abcc6, C13h1orf115, Depp1, Abcb11, Selenop, Tmem97, Septin9, Fasn,
Suclg1, Clpx, Canx, Slc22a18, Tmbim6, Cyp4f6, Gnb1, Tst, Gnmt, Isca2, Use1, LOC120101643, Tmem256, Acadl, Nedd8, Ahcy, Anxa1, Fmo1, Ethe1, LOC100910973, Cyp2a2, Fbp1, Prelid1, Pgrmc2, Hao2,
Abcc2, Notch2, Ddc, Cept1, Spp2, Snw1, Mdh2, Ppp1r3c, Dstn, Rpl12
